# NXPE1

Organism: Homo sapiens
Source: Enrichr library LINCS L1000 CRISPR KO Consensus Sigs
Set type: genes differentially expressed after knockdown, knockout, mutation or overexpression of the named gene
Resource: https://maayanlab.cloud/sigcom-lincs/#/Download

Up-regulated or higher (244):
ABCC4, ACACA, ACTL6A, ADO, AKR7A2, ALOX5, AMD1, ANGEL2, ANPEP, AP2S1, AQP3, ARNT2, ATP5F1D, AURKA, BCAM, BIRC5, BMI1, BNIP3, BRCA1, C1R, CA12, CBS, CBX3, CCL13, CCL22,
CCNA2, CCNF, CD209, CD320, CD40, CDC7, CDK1, CDKN2C, CENPB, CHI3L1, CHMP6, CHN1, CHST2, CKAP4, CLEC7A, CNN3, CNTNAP2, COL1A2, COL3A1, COL6A1, COL6A2, COLEC12, COPS4, COPS7A, COXFA4L2,
CRIP2, CRLF1, CST6, CSTF2T, CTNNAL1, CTNND1, CXCL14, CYB5A, CYP1B1, DAPK1, DCK, DCLK1, DDX11, DDX3Y, DEGS1, DEPP1, DHCR24, DHFR, DHRS11, DNAJA3, DPYD, DTL, EGLN3, EHD2, EIF1AY,
ELOVL5, ELOVL6, EML3, EMP3, ENO1, ENO2, ERI2, FADS1, FADS2, FAM13A, FANCG, FASN, FBLN1, FCER2, FCGR2B, FCGR2C, FGFR3, FGR, FOXM1, FRZB, FXYD2, FZD2, GAL, GAPDH, GATM,
GCG, GGA1, GGCT, GINS1, GJA1, GOLM1, GRB7, GTSE1, HADH, HEY1, HMGB2, HMGN2, HMGN5, HPF1, IGFBP5, INSIG1, JAG2, JCHAIN, KDM5D, KIAA0930, KIF15, KIF18B, KIF20A, KIF4A, KRT1,
KRT17, KRT2, LBR, LPL, LSM2, LSP1, MAF, MAOA, MAZ, MCM5, MCOLN1, MELK, MICALL2, MMD, MMP1, MPC2, MPHOSPH9, MRPS27, MYBL1, NAGA, NCAPD3, NDP, NDUFB6, NEIL3, NEK2,
NELL2, NEO1, NETO2, NMU, NOTCH3, NPTX2, NR2F1, NRGN, NRN1, NSD2, NSL1, NTS, NUBP2, NUCB1, NUDT11, NVL, P3H2, PAM16, PEX2, PLD3, PLK1, PLPP3, PNPLA6, POLD1, POLE2,
PPP1R3C, PRIM1, PRKAR2B, PRKCA, PRKDC, PRPS1, PRRC2A, PSIP1, PTMS, PTP4A2, RBM3, REG1B, RERE, RNASE1, RPA3, RPS4Y1, RRS1, RTN1, RXRA, SCD, SEMA3F, SFTPA2, SGMS1, SH3BGRL, SLC37A4,
SLC3A1, SLIT2, SNRNP40, SNU13, SOX9, SPINK5, SQLE, SREBF2, SRGN, SRM, SSBP2, SUV39H1, TAF5, TGFB1, THOC6, THY1, TMEM106C, TMEM158, TMEM164, TMEM45A, TMEM97, TMSB15A, TMX4, TNC, TNFRSF14,
TOP2A, TPI1, TPSAB1, TPSB2, TRIB2, TROAP, TTLL12, TUBB2B, U2AF2, UBXN2B, USP7, VKORC1, WDR7, XRCC6, ZBTB18, ZDHHC6, ZNF217, ZNF395, ZNF606

Down-regulated or lower (243):
ABAT, ABCB1, ABLIM1, ACKR3, ACTA1, ADAM10, AKAP12, AKIRIN1, ALDH1A1, ALDH7A1, AMIGO2, ANO1, ANXA3, APOD, AREG, ARPC1B, ATF3, ATP6V0E1, ATP6V1G1, ATP9A, AZGP1, BAZ2B, BMP4, BTG1, BTG2,
CALB1, CAVIN2, CCL20, CCN1, CCN2, CCNL1, CD55, CDKN1A, CEACAM6, CEMIP, CFD, CHGB, CKM, CKS2, CLDN7, CLIC3, CRIP1, CRK, CRYAB, CTSB, CTTN, CXCL1, CXCL8, CYBA, DDIT3,
DHRS2, DIO1, DKK1, DNAJB2, DRAM1, ECM1, EFHD1, EGR1, ELANE, EPCAM, ERP44, ESRP1, F2RL1, FABP4, FBLN5, FBN1, FHL2, FILIP1L, FNDC3B, FOSB, FOSL2, GAB2, GADD45B, GASK1B, GATA6,
GCH1, GDF15, GLIPR1, GPRC5A, GRAMD2B, GSN, HBEGF, HMOX1, HOMER1, HSPA1A, HSPB8, HSPD1, HSPH1, HTATIP2, IER3, IER5, IFI27, IFI6, IFIT1, IL1A, IL1B, IL32, IL6, INHBA, IRS2,
ISG15, ISG20, JAK1, JMJD6, KCNJ16, KLF6, KLHL24, KLK10, KRT18, KRT19, KRT23, LAMA2, LCN2, LGALS3BP, LGMN, LXN, MAGED2, MAP1LC3B, MAP7, MB, MBNL2, MCL1, MFAP5, MICB, MLXIP,
MPO, MSRB2, MT1E, MT1F, MT1G, MT1H, MT1HL1, MT1X, MT2A, MVP, MX1, MYC, MYL1, MYL2, MYO6, MYOF, NCOA3, NEBL, NEU1, NFKBIA, NOX4, NR4A2, NT5E, OPTN, OSR2,
OXTR, P4HA2, PAWR, PDP1, PEG3, PERP, PHACTR2, PHLDA1, PHYH, PIGP, PIK3IP1, PIP, PLCB4, PLK2, PMAIP1, POLD4, PPP1R15A, PRNP, PROM1, PSAP, PTBP3, PTHLH, RAB11FIP1, RALA, RARRES1,
RASSF2, RBMS1, RIPK2, RNASET2, RND3, RNFT1, RRAGC, RTN2, RUNX1, RYBP, S100A10, S100A12, S100P, SAMD9, SAT1, SCGB2A1, SCGB2A2, SCYL2, SERPINB1, SERPINB2, SFRP4, SGK1, SH3YL1, SIK1, SLC12A2,
SLC27A2, SLC2A10, SLC2A3, SLC38A1, SLC67A1, SLC7A6, SMPX, SNAPC1, SOX4, SP100, SQSTM1, SRPX2, TACSTD2, TAP1, TCN1, TDRD7, TENT5A, TEX10, TFF1, TGIF1, THBS1, THBS2, TIPARP, TNFAIP3, TNFRSF10B,
TNNC1, TNNC2, TPBG, TPD52L1, TRIM22, TSPAN13, TTC39A, TTN, TUFT1, UBE2H, VCAN, VNN1, WIPI1, YPEL5, ZBTB10, ZBTB38, ZMAT3, ZNF165
